# CPC002 PC3 24H-guggulsterone-10.0

Organism: Homo sapiens
Source: Enrichr library LINCS L1000 Chem Pert
Set type: genes differentially expressed after treatment with a drug or compound
Resource: https://clue.io/

Up-regulated or higher (34):
RENBP, HLTF, EP300, PTK2B, FAM135A, CALM1, CRYGB, ALDOB, AOX1, EHMT1, CGGBP1, G6PC2, BNC2, CLN3, ARHGAP25, APBB2, ABCA1, CDHR1, CD81, HHEX, AMZ2, CRYGC, POLD4, PCCB, ERAP1,
ERGIC3, CRYGA, ERLIN1, CEP97, SYNGR3, B3GALT1, ANKRD12, CASKIN2, CCL5

Down-regulated or lower (19):
ALDH9A1, ALDOA, AMDHD2, APOA1, ARHGAP35, ATF1, CLEC1B, DKK3, DTX2, HNRNPH3, HTR2C, HTR3A, KDR, KRT84, NEU2, RTN3, STAMBP, TALDO1, TANC2
